# F0447-0125-6396

Organism: Homo sapiens
Source: Harmonizome dataset CMAP Signatures of Differentially Expressed Genes for Small Molecules
Set type: small molecule perturbation
Association: gene-small molecule associations by differential expression of gene following small molecule perturbation
Measurement: gene expression by microarray

Increased expression (100):
SLC7A11, SLPI, DRD2, UCHL1, FOSL1, ABCG4, INPP5B, IGFBP1, BICDL1, ADAMTS7, OSGIN2, RANBP1, MFSD6, ANKH, THNSL2, LINC00260, RNASE3, VPS13B, DIO2, P2RY14, SAPCD1, SOCS6, GSK3A, DNAJB4, PVRIG,
ADCK2, KLF9, MINDY2, POPDC3, PCDH12, WFDC8, CYP1A1, TLR8, MDM2, TXNRD1, FBLN1, SLCO2A1, PGF, MRC2, PLEKHF1, MEF2D, KRT16, RGCC, TTLL7, HOXA10, TNFSF9, MMP25, MIR22HG, TENM1, IGHM,
HMOX1, CASP10, BMP8B, MED25, AKR1C2, MS4A6A, FST, IRF8, AKR1C1, EHD2, UNC5B, CTIF, OSGIN1, INHBE, CYP2D6, AKR1C3, ITPR2, HSPA6, ACOT11, OSMR, ATF3, ZC3H7B, SECTM1, PDLIM5, FGF5,
SLCO3A1, CHAC1, AKR1B10, ABCC2, CBR3, PRLH, MAN1C1, SRP72, COL7A1, XIAP, OSBP2, ACTL8, ROR2, OR3A3, ACTA1, EXTL3, MUC3B, DDIT3, AQP3, EDN1, OLFML2B, MYL4, WAS, CHRNA6, GP5

Decreased expression (99):
- ASGR2 (asialoglycoprotein receptor 2)
- B3GNT4 (UDP-GlcNAc:betaGal beta-1,3-N-acetylglucosaminyltransferase 4)
- BANK1 (B cell scaffold protein with ankyrin repeats 1)
- BCO1 (beta-carotene oxygenase 1)
- CALML5 (calmodulin like 5)
- CD82 (CD82 molecule)
- CDK9 (cyclin dependent kinase 9)
- CEMIP (cell migration inducing hyaluronidase 1)
- CFAP69 (cilia and flagella associated protein 69)
- CHRNA2 (cholinergic receptor nicotinic alpha 2 subunit)
- CIDEB (cell death inducing DFFA like effector b)
- CLCA1 (chloride channel accessory 1)
- CNTNAP1 (contactin associated protein 1)
- COX6A2 (cytochrome c oxidase subunit 6A2)
- CYP26A1 (cytochrome P450 family 26 subfamily A member 1)
- DDX51 (DEAD-box helicase 51)
- DEPDC5 (DEP domain containing 5, GATOR1 subcomplex subunit)
- DGCR5 (DiGeorge syndrome critical region gene 5)
- DNA2 (DNA replication helicase/nuclease 2)
- DNAI4 (dynein axonemal intermediate chain 4)
- DNAJA4 (DnaJ heat shock protein family (Hsp40) member A4)
- DOCK3 (dedicator of cytokinesis 3)
- DOK5 (docking protein 5)
- DPY19L1P1 (DPY19L1 pseudogene 1)
- EFNA3 (ephrin A3)
- FAM66D (family with sequence similarity 66 member D)
- FARP2 (FERM, ARH/RhoGEF and pleckstrin domain protein 2)
- FAT4 (FAT atypical cadherin 4)
- FBXL7 (F-box and leucine rich repeat protein 7)
- FBXL8 (F-box and leucine rich repeat protein 8)
- FLJ11710
- FRMD1 (FERM domain containing 1)
- GALNT12 (polypeptide N-acetylgalactosaminyltransferase 12)
- GBP2 (guanylate binding protein 2)
- GJA1 (gap junction protein alpha 1)
- GJA8 (gap junction protein alpha 8)
- GJA9 (gap junction protein alpha 9)
- GLB1L (galactosidase beta 1 like)
- GNAT2 (G protein subunit alpha transducin 2)
- GPR157 (G protein-coupled receptor 157)
- GPR37L1 (G protein-coupled receptor 37 like 1)
- GPRIN2 (G protein regulated inducer of neurite outgrowth 2)
- GRPR (gastrin releasing peptide receptor)
- GTF2A1 (general transcription factor IIA subunit 1)
- GUSBP3 (GUSB pseudogene 3)
- H3C6 (H3 clustered histone 6)
- H4C3 (H4 clustered histone 3)
- H4C5 (H4 clustered histone 5)
- HDAC11 (histone deacetylase 11)
- HEY2 (hes related family bHLH transcription factor with YRPW motif 2)
- IFI6 (interferon alpha inducible protein 6)
- IGLL1 (immunoglobulin lambda like polypeptide 1)
- INE1 (inactivation escape 1)
- KLF13 (KLF transcription factor 13)
- LY86 (lymphocyte antigen 86)
- MRPL41 (mitochondrial ribosomal protein L41)
- MTA2 (metastasis associated 1 family member 2)
- MYO15A (myosin XVA)
- NAA80 (N-alpha-acetyltransferase 80, NatH catalytic subunit)
- NAALAD2 (N-acetylated alpha-linked acidic dipeptidase 2)
- NPFFR1 (neuropeptide FF receptor 1)
- NPHS1 (NPHS1 adhesion molecule, nephrin)
- ONECUT2 (one cut homeobox 2)
- PCDHGA8 (protocadherin gamma subfamily A, 8)
- PDE9A (phosphodiesterase 9A)
- PHF14 (PHD finger protein 14)
- PICK1 (protein interacting with PRKCA 1)
- PLCD1 (phospholipase C delta 1)
- PPP1R3C (protein phosphatase 1 regulatory subunit 3C)
- PPP2R3B (protein phosphatase 2 regulatory subunit B''beta)
- PRR15L (proline rich 15 like)
- PRSS53 (serine protease 53)
- PSCA (prostate stem cell antigen)
- RAMP3 (receptor activity modifying protein 3)
- RGS16 (regulator of G protein signaling 16)
- RNF126P1 (ring finger protein 126 pseudogene 1)
- RNF185 (ring finger protein 185)
- RUSC2 (RUN and SH3 domain containing 2)
- SAYSD1 (SAYSVFN motif domain containing 1)
- SCUBE3 (signal peptide, CUB domain and EGF like domain containing 3)
- SLC5A2 (solute carrier family 5 member 2)
- SLC66A3 (solute carrier family 66 member 3)
- SLC6A14 (solute carrier family 6 member 14)
- SNTA1 (syntrophin alpha 1)
- SNTG1 (syntrophin gamma 1)
- SOAT2 (sterol O-acyltransferase 2)
- SPAG8 (sperm associated antigen 8)
- SPTBN4 (spectrin beta, non-erythrocytic 4)
- STUM (stum, mechanosensory transduction mediator homolog)
- SUZ12P1 (SUZ12 pseudogene 1)
- SYT13 (synaptotagmin 13)
- THRAP3 (thyroid hormone receptor associated protein 3)
- TNFSF18 (TNF superfamily member 18)
- TNS2 (tensin 2)
- TOP6BL (TOP6B like initiator of meiotic double strand breaks)
- TRMT9B (tRNA methyltransferase 9B (putative))
- UPK3A (uroplakin 3A)
- ZBTB6 (zinc finger and BTB domain containing 6)
- ZNF76 (zinc finger protein 76)
